Organism: Homo sapiens
Source: Harmonizome dataset Tahoe Therapeutics Tahoe 100M Perturbation Atlas
Set type: drug perturbation
Association: gene-drug perturbation associations by differential expression of gene following drug perturbation
Measurement: gene expression by RNA-seq

Increased expression (100):
FN1, HSPA5, ERO1A, NAMPT, ASPH, YWHAZ, DCBLD2, TSC22D2, PABPC1, ADAM9, NDRG1, HIF1A, MAL2, GAPDH, FXR1, TFG, CTNNB1, HSP90AB1, ANXA2, RNF145, RAD21, NPM1, PGK1, EIF4G2, FNDC3B,
DHX15, CCNL1, EEF2, MARCHF6, TXNRD1, ITGB1, MAP4K5, LAMC2, TBL1XR1, USP3, UBC, MATR3, DHX9, MSMO1, ELL2, HNRNPA2B1, EEF1A1, NCKAP1, ZNF292, HSP90B1, TMEM123, TOP2A, BHLHE40, UBA6, SMG7,
HNRNPA1, GARS1, GPRC5A, MSN, HSPA8, LDHA, PAPOLA, SLC38A1, ANXA5, ATP13A3, PTK2, PPP2R2A, CPNE8, S100A6, PTP4A2, ACTR3, RPL4, HMGA1, PSMD14, HMGB2, ELF3, SCD, RTN4, MIER1, ATP1B1,
VAPA, IRF6, ANLN, IL6ST, NFKBIZ, TAF1D, ARRDC3, CDC50A, CLINT1, CANX, SPTBN1, FAM13A, SREK1, NUP58, RIOK3, FAM162A, CD46, WAC, SSBP2, FTH1, EPS8, PJA2, KMT2E, CAPN2, BNIP3L

Decreased expression (100):
- SAMD4A (sterile alpha motif domain containing 4A)
- ZSWIM6 (zinc finger SWIM-type containing 6)
- EXT1 (exostosin glycosyltransferase 1)
- LPP (LIM domain containing preferred translocation partner in lipoma)
- TMSB10 (thymosin beta 10)
- EFNA5 (ephrin A5)
- LIMCH1 (LIM and calponin homology domains 1)
- FTL (ferritin light chain)
- FBXO32 (F-box protein 32)
- ISG15 (ISG15 ubiquitin like modifier)
- RPS29 (ribosomal protein S29)
- ACTG1 (actin gamma 1)
- GOLGB1 (golgin B1)
- RNF213 (ring finger protein 213)
- PTMA (prothymosin alpha)
- MYO1E (myosin IE)
- PARP14 (poly(ADP-ribose) polymerase family member 14)
- RPS19 (ribosomal protein S19)
- PDLIM5 (PDZ and LIM domain 5)
- MT2A (metallothionein 2A)
- FNIP1 (folliculin interacting protein 1)
- CTBP2 (C-terminal binding protein 2)
- RAB7A (RAB7A, member RAS oncogene family)
- RPLP2 (ribosomal protein lateral stalk subunit P2)
- VCL (vinculin)
- ARHGAP20 (Rho GTPase activating protein 20)
- PGBD5 (piggyBac transposable element derived 5)
- MAP3K13 (mitogen-activated protein kinase kinase kinase 13)
- GBE1 (1,4-alpha-glucan branching enzyme 1)
- GRB10 (growth factor receptor bound protein 10)
- IFI27 (interferon alpha inducible protein 27)
- RPL37A (ribosomal protein L37a)
- RPS3 (ribosomal protein S3)
- IFI6 (interferon alpha inducible protein 6)
- WSB1 (WD repeat and SOCS box containing 1)
- TTC3 (tetratricopeptide repeat domain 3)
- RPS8 (ribosomal protein S8)
- LMNA (lamin A/C)
- IFI16 (interferon gamma inducible protein 16)
- HLA-B (major histocompatibility complex, class I, B)
- DDX60L (DExD/H-box 60 like)
- ARHGEF3 (Rho guanine nucleotide exchange factor 3)
- RPL9 (ribosomal protein L9)
- SCFD1 (sec1 family domain containing 1)
- EIF1 (eukaryotic translation initiation factor 1)
- TIMP2 (TIMP metallopeptidase inhibitor 2)
- S100A9 (S100 calcium binding protein A9)
- RPS23 (ribosomal protein S23)
- RIGI (RNA sensor RIG-I)
- RPS12 (ribosomal protein S12)
- ARIH1 (ariadne RBR E3 ubiquitin protein ligase 1)
- RCOR1 (REST corepressor 1)
- MX1 (MX dynamin like GTPase 1)
- INTS6 (integrator complex subunit 6)
- AP3B1 (adaptor related protein complex 3 subunit beta 1)
- RAD51B (RAD51 paralog B)
- ATP11A (ATPase phospholipid transporting 11A)
- RPL34 (ribosomal protein L34)
- RAI14 (retinoic acid induced 14)
- RBM47 (RNA binding motif protein 47)
- AGAP1 (ArfGAP with GTPase domain, ankyrin repeat and PH domain 1)
- MICAL3 (microtubule associated monooxygenase, calponin and LIM domain containing 3)
- NAV2 (neuron navigator 2)
- MX2 (MX dynamin like GTPase 2)
- DDX60 (DExD/H-box helicase 60)
- ITGA2 (integrin subunit alpha 2)
- CDK13 (cyclin dependent kinase 13)
- CEP350 (centrosomal protein 350)
- IFITM3 (interferon induced transmembrane protein 3)
- NUFIP2 (nuclear FMR1 interacting protein 2)
- SEC31A (SEC31 homolog A, COPII component)
- P4HA1 (prolyl 4-hydroxylase subunit alpha 1)
- RPL36 (ribosomal protein L36)
- BASP1 (brain abundant membrane attached signal protein 1)
- ABTB2 (ankyrin repeat and BTB domain containing 2)
- TBC1D22A (TBC1 domain family member 22A)
- ZBTB20 (zinc finger and BTB domain containing 20)
- ATXN1 (ataxin 1)
- RABGEF1 (RAB guanine nucleotide exchange factor 1)
- TBCA (tubulin folding cofactor A)
- PRKCA (protein kinase C alpha)
- WARS1 (tryptophanyl-tRNA synthetase 1)
- CBFA2T2 (CBFA2/RUNX1 partner transcriptional co-repressor 2)
- ZC3HAV1 (zinc finger CCCH-type containing, antiviral 1)
- TMEM165 (transmembrane protein 165)
- PALLD (palladin, cytoskeletal associated protein)
- BLZF1 (basic leucine zipper nuclear factor 1)
- FAM107B (family with sequence similarity 107 member B)
- ANKRD17 (ankyrin repeat domain 17)
- NF1 (neurofibromin 1)
- KDM2A (lysine demethylase 2A)
- ANKHD1 (ankyrin repeat and KH domain containing 1)
- DTNA (dystrobrevin alpha)
- ABL2 (ABL proto-oncogene 2, non-receptor tyrosine kinase)
- RSF1 (remodeling and spacing factor 1)
- FBXO34 (F-box protein 34)
- IFITM1 (interferon induced transmembrane protein 1)
- IGFBP3 (insulin like growth factor binding protein 3)
- SPSB1 (splA/ryanodine receptor domain and SOCS box containing 1)
- EIF2AK2 (eukaryotic translation initiation factor 2 alpha kinase 2)

Set: Tranilast_NCI-H2347
Tranilast perturbation in NCI-H2347 cell line (Tahoe Therapeutics)
